# Oxaliplatin_HS-578T

Organism: Homo sapiens
Source: Harmonizome dataset Tahoe Therapeutics Tahoe 100M Perturbation Atlas
Set type: drug perturbation
Association: gene-drug perturbation associations by differential expression of gene following drug perturbation
Measurement: gene expression by RNA-seq

Oxaliplatin perturbation in HS-578T cell line (Tahoe Therapeutics)

Increased expression (100):
COL6A3, IGFBP3, MYH9, CDH13, VEGFA, PLEC, EXT1, COL5A1, EEF2, NDRG1, PLOD2, SPOCK1, CALR, ASPH, HLA-B, DCBLD2, HSP90B1, SERPINE1, FBN1, COL7A1, TRIO, MACF1, ACTG1, ENO1, TGFBI,
NAV1, KCNMA1, AHNAK, SQSTM1, HIVEP2, PSD3, TMSB10, APP, HYOU1, ST3GAL1, ATXN1, GBE1, TMSB4X, COL1A2, AGAP1, LOC112694756, MYO10, RPL35A, NALF1, LAMC1, EGFR, MAP4K4, LDHA, SDC2, FTH1,
DST, HSPA8, COL6A2, LPP, HDAC9, FLNA, IL6ST, HSPA9, PTPRG, HLA-C, TNIP1, RPL3, PPP1R15A, MICAL2, SRRM2, RND3, ACTN1, HNRNPA2B1, DYNC1H1, RIGI, ITGA5, HLA-A, ANKRD11, JARID2, ADAM12,
NAV2, EPHB1, RUNX1, GOLGB1, ITPR1, SEC61A1, CAP1, VCL, NFE2L1, CD59, FAT1, ASAP1, FBXL7, GLIS3, NEK10, NCOR2, TNS1, RPL23, ZSWIM6, FOXP1, TBC1D22A, AGO2, JAG1, MSN, CMIP

Decreased expression (100):
- GAPDH (glyceraldehyde-3-phosphate dehydrogenase)
- ATP13A3 (ATPase 13A3)
- HSPA5 (heat shock protein family A (Hsp70) member 5)
- TM4SF1 (transmembrane 4 L six family member 1)
- COL1A1 (collagen type I alpha 1 chain)
- SPARC (secreted protein acidic and cysteine rich)
- ZNF292 (zinc finger protein 292)
- TFPI (tissue factor pathway inhibitor)
- POSTN (periostin)
- KMT2E (lysine methyltransferase 2E (inactive))
- SPAG9 (sperm associated antigen 9)
- LOX (lysyl oxidase)
- ICAM1 (intercellular adhesion molecule 1)
- NAMPT (nicotinamide phosphoribosyltransferase)
- GOLGA4 (golgin A4)
- SQLE (squalene epoxidase)
- ELL2 (elongation factor for RNA polymerase II 2)
- ITGA2 (integrin subunit alpha 2)
- RASA2 (RAS p21 protein activator 2)
- SBF2 (SET binding factor 2)
- TFG (trafficking from ER to golgi regulator)
- USP3 (ubiquitin specific peptidase 3)
- WSB1 (WD repeat and SOCS box containing 1)
- WASF2 (WASP family member 2)
- LMAN1 (lectin, mannose binding 1)
- RIPK2 (receptor interacting serine/threonine kinase 2)
- ARHGAP29 (Rho GTPase activating protein 29)
- ERO1A (endoplasmic reticulum oxidoreductase 1 alpha)
- PABPC1 (poly(A) binding protein cytoplasmic 1)
- DPYSL3 (dihydropyrimidinase like 3)
- RLF (RLF zinc finger)
- DLG1 (discs large MAGUK scaffold protein 1)
- KLF7 (KLF transcription factor 7)
- IER3 (immediate early response 3)
- CXCL8 (C-X-C motif chemokine ligand 8)
- ITGB1 (integrin subunit beta 1)
- SRGN (serglycin)
- FN1 (fibronectin 1)
- TMEM165 (transmembrane protein 165)
- TOP2A (DNA topoisomerase II alpha)
- HMGA1 (high mobility group AT-hook 1)
- PTMA (prothymosin alpha)
- NPEPPS (aminopeptidase puromycin sensitive)
- RICTOR (RPTOR independent companion of MTOR complex 2)
- NFIX (nuclear factor I X)
- TAF1D (TATA-box binding protein associated factor, RNA polymerase I subunit D)
- UBA6 (ubiquitin like modifier activating enzyme 6)
- HMGCS1 (3-hydroxy-3-methylglutaryl-CoA synthase 1)
- RBPJ (recombination signal binding protein for immunoglobulin kappa J region)
- COG5 (component of oligomeric golgi complex 5)
- SKIC3 (SKI3 subunit of superkiller complex)
- SLC20A1 (solute carrier family 20 member 1)
- RPS2 (ribosomal protein S2)
- QKI (QKI, KH domain containing RNA binding)
- DSTN (destrin, actin depolymerizing factor)
- TRAM1 (translocation associated membrane protein 1)
- MBOAT2 (membrane bound glycerophospholipid O-acyltransferase 2)
- ANKRD12 (ankyrin repeat domain 12)
- PTPN12 (protein tyrosine phosphatase non-receptor type 12)
- SEC24A (SEC24 homolog A, COPII component)
- SEPTIN7 (septin 7)
- ARRDC3 (arrestin domain containing 3)
- PRRC1 (proline rich coiled-coil 1)
- AP3B1 (adaptor related protein complex 3 subunit beta 1)
- RAB1A (RAB1A, member RAS oncogene family)
- SRP54 (signal recognition particle 54)
- FCHSD2 (FCH and double SH3 domains 2)
- ANTXR2 (ANTXR cell adhesion molecule 2)
- PNISR (PNN interacting serine and arginine rich protein)
- ACSL3 (acyl-CoA synthetase long chain family member 3)
- CCNL1 (cyclin L1)
- FNBP1L (formin binding protein 1 like)
- RNF145 (ring finger protein 145)
- NOP58 (NOP58 ribonucleoprotein)
- RTN4 (reticulon 4)
- HIF1A (hypoxia inducible factor 1 subunit alpha)
- TMEM263 (transmembrane protein 263)
- TAPBP (TAP binding protein)
- SCD (stearoyl-CoA desaturase)
- FOXJ3 (forkhead box J3)
- MIER1 (MIER1 transcriptional regulator)
- SLC25A37 (solute carrier family 25 member 37)
- ELF2 (E74 like ETS transcription factor 2)
- COL3A1 (collagen type III alpha 1 chain)
- PPP2R2A (protein phosphatase 2 regulatory subunit Balpha)
- TAX1BP1 (Tax1 binding protein 1)
- AGFG1 (ArfGAP with FG repeats 1)
- RBM39 (RNA binding motif protein 39)
- SMCHD1 (structural maintenance of chromosomes flexible hinge domain containing 1)
- EDIL3 (EGF like and discoidin domains 3)
- RNF24 (ring finger protein 24)
- P4HA1 (prolyl 4-hydroxylase subunit alpha 1)
- SERPINE2 (serpin family E member 2)
- TMEM123 (transmembrane protein 123)
- CDC27 (cell division cycle 27)
- THY1 (Thy-1 cell surface antigen)
- RYK (receptor like tyrosine kinase)
- SRRM1 (serine and arginine repetitive matrix 1)
- PTBP2 (polypyrimidine tract binding protein 2)
- AZIN1 (antizyme inhibitor 1)
